# SLA2

Organism: Homo sapiens
Source: Harmonizome dataset LINCS L1000 CMAP CRISPR Knockout Consensus Signatures
Set type: gene perturbation
Association: gene-gene associations by differential expression of gene A following perturbation of gene B
Measurement: gene expression by L1000 assay

Src-like-adaptor 2. This gene encodes a member of the SLAP family of adapter proteins. The encoded protein may play an important receptor-proximal role in downregulating T and B cell-mediated responses and inhibits antigen receptor-induced calcium mobilization. This protein interacts with Cas-Br-M (murine) ecotropic retroviral transforming sequence c. Two transcript variants encoding distinct isoforms have been identified for this gene. [provided by RefSeq, Jul 2008] (NCBI Entrez Gene Database, 84174)

Increased expression (249):
ZDHHC6, GNAS, ZBTB18, LTF, TIMM22, PUF60, PROM1, LCP1, CLU, PTK2, CPVL, NES, ANXA3, TMT1A, ASCL1, PRDX2, ABLIM1, FHL1, MGP, LGALS13, ATP1A2, NEBL, MYBPC1, FABP7, CRK,
OLFM1, F3, PBX1, CHRDL1, SELL, SORBS1, CADPS2, DOK5, CXCL12, MPO, SMARCA1, CHGB, ARL6IP1, TGFBR2, SCD, MT1E, MT1F, BEX1, NFIB, RARRES1, SLC35G2, ATP6V0E2, TFPI, LYZ, CXADR,
IFRD2, CD36, CRYAB, POLG2, KHDRBS3, PKIA, MCAM, NR2F2, USP13, ANOS1, TIMP4, CBX6, ALDH6A1, CYC1, ARID4A, CDO1, LARS1, PPP1R1A, MEOX2, DKK1, SERPINA3, SERPINB9, ACTA1, TNC, NRCAM,
PADI2, PDE8B, MDFIC, HNMT, PLIN2, PEBP1, AK4, CNR1, SORBS2, SORL1, ASPH, SOBP, AP1S2, MYBL2, GPR183, GABRP, ELOVL2, PITPNC1, ADH1B, PAFAH1B3, C3, MTUS1, SYNE2, CRABP1, FGF9,
EIF4EBP1, ITM2A, TNNC1, DCLK1, DHDDS, ALB, PLK1, NPTX2, GAP43, SLC5A6, RELN, C8orf33, NDRG2, KIF5C, ETFB, SNCA, MYOT, STOM, C7, SGCG, IL17RB, MAOB, NQO2, REEP1, TXNL4A,
CPE, MTARC1, ACSS3, PLN, PLPBP, GINS2, SLC15A2, LRIG1, TBC1D4, CD302, GPX1, NME4, DIXDC1, PLOD2, GPC3, APEX1, BIN1, TMSB15A, COX7A1, THEM6, POLE2, PAK1, ALDH1A1, TFDP1, RNF130,
HSPB7, JAM2, GYG1, PSMA7, MS4A3, GEMIN2, MTHFD1, MAB21L1, JADE1, MAMLD1, COTL1, TNIK, AGO2, RMI1, CRIP2, SH3GL2, PRMT1, SLN, PLP1, GPM6B, AOX1, TUBD1, MYO5C, DNAJC12, SYNM,
DHCR7, HACD1, KRT7, CENPF, CD200, ARMCX2, LMO3, HEY1, DHTKD1, MYOZ1, AGPAT5, MRPL36, MXI1, SALL2, GPI, PRDX3, SETD6, TESC, LYVE1, NUDT21, ASF1B, ADK, RGS5, ATP8A1, CARMIL1,
HBB, POLR2I, SYBU, ESD, GPM6A, RUBCNL, KLHDC3, SLC25A15, LXN, GCNT1, COX16, NTS, KCNJ16, OPHN1, CYBA, PLIN1, KCNJ15, JADE2, EIF4B, CRLF1, HNRNPD, EIF4G1, RPS4Y1, IMPDH2, IRX5,
KRT19, TRMT2B, EMC8, CORO1A, CDH2, TBL1X, SLC22A4, GOT2, PCDH8, PAN2, NREP, CXCL14, ADIPOQ, GPD1L, NOVA1, GMDS, MAGT1, FMO3, HACD3, AKR1C3, GNG4, NCAM1, MKI67, AGTPBP1

Decreased expression (248):
IFI27, IFI6, MX1, ISG15, IFIT1, IFI44, GJA1, HERC6, SYNGR3, PRAME, NT5E, HERC5, OAS3, IFIH1, IFIT3, COL6A2, KRT14, SNAI2, IFI44L, DDX60, XIC, OAS1, MMP1, MAGEA3, LEF1,
GLOD4, JCHAIN, IRF7, OAS2, PERP, TMEM45A, JUP, PARP12, IFI35, UBE2L6, XAF1, CXCL11, MX2, CXCL10, RSAD2, KRT16, ISG20, CA12, KRT6A, TUFT1, GADD45A, USP18, CASP10, BIRC3, SERPINB2,
STAT1, CCL5, HEPH, CLEC2B, ARHGEF12, RCAN2, ATF3, DDX3X, AEBP1, CTNND1, ECM1, KRAS, GBP1, SAMD9, STAP2, COL16A1, OASL, CYP27B1, TPSAB1, RIGI, KRT15, ANXA4, SERINC5, H2BC5, RIN2,
CTSK, HTRA1, TFPI2, PKP1, COL5A2, SPRED2, IRF9, OPTN, KLK11, CD9, LAMB3, FGFR3, GSDMB, EXT1, SP100, NDRG1, IFIT2, RELB, IFI16, DIPK1A, COL11A1, PDGFRA, PTK2B, KRT6B, MMP11,
HSPA2, TYMP, MZB1, FXYD3, PRSS3, FOSB, SPRR2B, TAP1, GPNMB, RTP4, DUSP5, COL6A3, H2BC12, DKK3, TRPM4, COL15A1, MAP7, DNAJB2, PYCARD, RAB8A, TDO2, IFITM1, COL6A1, MICALL2, SSX1,
CIAO3, KDM6A, SMG7, PTP4A1, COL7A1, NOTCH2, KLF10, FGFR1, SPRR1B, IER5, LTBP1, CLCA2, RNF19B, FOXD1, KLK10, IFIT5, SPINK1, PIEZO1, COL9A2, LGALS9, VNN1, UBA7, PAEP, PI3, APOBEC3G,
COL17A1, SHC1, NEAT1, THBS2, RRBP1, RIPK4, ACSM3, AQP3, SIK1, KRT17, PRKCI, GZMA, CHAC1, MYO1D, ABCF1, DSG1, ZDHHC11, RAB9A, AKAP8, GAS6, CCL20, SERPINI1, MAPK8IP3, SPRR1A, SEMA3C,
LGALS4, ADAR, BTN3A3, SPAG1, ROBO1, VEGFA, STARD5, CLTB, JAG1, HMOX1, DUSP6, SP110, NPEPL1, NVL, ZNF217, TMBIM1, GMPR, CDKN1A, COL3A1, DUSP7, SLC7A8, INAVA, TMPRSS2, CTSV, TRIM22,
ADM, COCH, IL7, CCNA2, POF1B, IGF2BP3, H1-2, SCO2, DEFB1, PSMB9, SPINT1, ELF4, SH3BGRL, SOCS1, S100A14, COL5A1, MPRIP, RBCK1, KLK1, EGFL6, HSD17B2, IPO13, TPD52, AMDHD2, LGALS2,
RND3, LORICRIN, TRIP12, NBL1, KLF5, AKAP8L, GTPBP1, BST2, NRIP3, CHMP5, GEM, IL15RA, KLK3, CASP1, AOC1, PRKD2, DMBT1, GLS, MUC13, NLRP2, TP63, PSMF1, GOLIM4

Link: https://ncbi.nlm.nih.gov/gene/84174
